Gene list: SNAI1_OE_GDS4596_344_human_SW480 - Colorectal cancer cell line
Species: Homo sapiens
Database: Harmonizome dataset GEO Signatures of Differentially Expressed Genes for Gene Perturbations
Study: GDS4596
Link: http://www.ncbi.nlm.nih.gov/geo/query/acc.cgi?acc=GDS4596
Set type: gene perturbation
Association: gene-gene associations by differential expression of gene A following perturbation of gene B
Measurement: gene expression by microarray

Increased expression (254):
TNFRSF11B, SMYD3, RALGPS2, FGF19, TNFRSF10D, ARHGEF19, EGLN3, CXCL14, CDK8, KYAT3, CUX2, URM1, CCDC3, GSTM4, NFAT5, MED11, ETNK1, PLCH2, PSORS1C1, IFT140, ASCL2, IFI27, LOC729658, BHLHE40, RABGGTA,
H2AC6, MRPL45, HMOX1, NEAT1, RBM27, KIR2DS1, MADD, ARHGAP9, WLS, EGR3, TRIB2, CRB2, CYB5B, H2BC12, ALPI, LOC100506922, PDGFA, PDPN, PARP6, GUCA1C, ABCF2, NBAS, H2BC5, RBM3, NMRAL2P,
INSIG1, CYB5D2, H2BC7, DHRS12, NGDN, PIR, APOBEC3G, KANK4, SNX24, ARHGEF9, SNX3, MAP1LC3B2, IGSF21, SNHG5, CCNB1IP1, PLAAT2, NELL2, FAM169A, OTUD6B-AS1, H2BC10, MAL2, CAPZA1, COPS4, ZCCHC2, INHBB,
ADM, DUSP13B, LOC729173, ARF5, PSG1, PEMT, DNAJB6, CHI3L1, MTSS1, SASS6, ALG1, GNAT2, TNFSF10, TMEM192, BSN-DT, LINC00485, DUSP2, INPP5D, SH3RF3, C5, TCHH, CYB5R2, ZNF473, FAM99B, LINC00482,
LOC101929662, EGR1, PEX5L-AS2, PDP1, SCN4B, FAM135B, MAML2, C1QA, MT-CO3, SPACA7, SMIM43, PTPRB, NRIP3, TMEM134, AGL, BBS5, SDK1, ZFAS1, ACMSD, HPSE2, SNORA28, TMEM170B, ID2, DOK7, HSBP1,
LOXL1, MUC16, ZDHHC2, DAPP1, FGF3, LINC01003, DOCK9, SEC23IP, RAP1A, FOS, KRT71, OSBP, LOC400099, GFRA2, NMI, LOC100129550, MCTP1, CEBPD, TTC29, H2BC21, SETD3, RGS8, TRIM73, RBCK1, DKK4,
SPATA42, H1-2, LOC284080, BEX2, ADGRG2, FGF9, DUOXA2, KLHL24, TOPBP1, ZBED5-AS1, WDR1, S1PR2, SPATA18, CAB39L, WNT6, FBXW4, ICAM1, DDX53, PRR9, ZFHX4, H2BC4, FRAS1, UBE2G1, CRISP1, MAPK15,
PTPN21, GGPS1, PDE4D, NUDT6, LOC100996579, TACR2, MGAT1, SPMIP11, SLC7A11, KLHL1, CCR7, TECRL, SLC39A10, H2BC6, GAD1, ZNF789, PCDH11X, EDN3, P2RY4, LOC100505498, PKD1L1, ARHGEF6, ZBTB12, BCL2A1, PTPRZ1,
MT1HL1, OTUD7A, METTL15, COBLL1, TTF2, FAM66C, ST7, SYK, ZNF536, LINC01087, RASA1, H2BC9, MALRD1, PET100, KCNJ5, HCN3, GRM7, SERPINB9P1, CBX4, MPZL2, ENTREP2, LRP8, PPIA, PHF14, PKMYT1,
LOC399884, ECE2, ANKRD1, SNAI1, SLC2A1, LGALS12, ESRP1, ADM5, BCRP3, STARD4, STRA6, NINJ2, KLF15, H2BC12L, PRKDC, CCL2, RPL27A, ANKRD26, DLGAP1-AS2, STARD6, VPS26C, ISM1, ELOCP28, PLA2G12B, NRG1,
RARRES2, CTCF, YBX1, ATXN7L3

Decreased expression (227):
SCML1, FBXL21P, MTF2, MET, KRTAP2-2, ATP1A3, OPHN1, NEXMIF, RFC4, ADH5, ITPRID2, CTHRC1, CCT8, ATP9B, MDK, NDUFA11, LINC00934, LOC100131262, LOC101927934, TRIL, ARL6IP4, LOC284661, GBP1, LINC00847, ZNF34,
MAPK1IP1L, CHRNB3, PCDHAC2, RPS10, LOC255654, EBI3, PITX3, ZBED2, LAMA4, ESAM, CIAPIN1, CD24, DYM, DNAH10, UCN2, LAMP3, PLBD2, FOXA3, NCKAP5, TMEM225B, NYAP1, ECM1, TLCD1, MSLN, LOC101928435,
ANKRD36B, SERPINH1, IGHD, KDM1B, LOC100127972, SLC26A4, XPNPEP1, CALR, SDSL, UBN2, PRB4, LINC00992, H1-9P, QTRT1, TMEM200A, GUCY1A2, ZNF711, WDR59, DACT3, TREH, CTSS, LRRN1, NT5E, KISS1, KRT35,
DUT, LOC101927416, FHL1, LOC646736, TMSB15A, DNMBP, TMEM171, MUC13, BIK, SNCAIP, TAOK3, EEF1A2, THAP9, ATP2B3, CLEC3B, RAI2, PI3, RIT2, DKK1, CCDC158, ITGB3, LPCAT1, PLAT, SLC15A2, CCL26,
LINC00261, RGS7, CD44, EDIL3, DRC2, KCTD12, SPARC, LOC339874, SACK1H, LOC729296, LOC284240, TPSB2, PPP2R2A, PRKAR2B, DDIT3, IL32, INPPL1, NOP9, CFAP210, RAB3B, TNC, PROCR, CEP85L, RGS2, SYT2,
NKAP, GZMB, PRDM4, WDR27, NECTIN3, TMEM54, BEX5, HINT3, MIR503HG, F2RL1, ZNF595, VSTM1, COQ7, NAPSA, CIMIP2A, ACSL5, SNX33, RFLNA, WNK4, WFDC3, GPRC5A, ZNF524, SAPCD2, LTBP2, ITPKA,
MARCHF4, TSPAN7, IL7, POLR3H, LINC01119, LOC101928140, SLC35F1, RDM1, MPV17, HINFP, LINC00589, FRMD5, NSMAF, NPTX2, BSND, PPDPF, PRPF19, SLC16A9, RGS9, XAB2, FGR, CALM2, MAD2L2, RAX2, CPT2,
UPP1, RTN1, PDE8B, TM4SF5, TOP1P2, LYPD1, PRKAG2, PDIA4, HSPB7, PEX6, BST2, LOC101060553, CDK2AP2, BIRC3, PLAAT1, UBA7, RELB, PALM3, CA2, USF1, ATP2B4, HLA-DRA, TP53, TUBAL3, OR12D2,
SYTL2, AXL, BAALC-AS2, HHLA1, TMEM132D-AS1, ARFGAP2, LENG8, LCN2, DGCR5, LINC00973, IL1RAPL1, SLC5A11, RBP7, KYNU, WDR46, ZIC4, SKAP1, KRT81, RPL3L, EDN1, LOC285628, GALNT8, TIMM9, SGPP2, ATP13A4-AS1,
SYNGR4, TMEM158
